Organism: Homo sapiens
Source: Harmonizome dataset CM4AI KOLF21J CRISPRi Gene Perturbation Atlas
Set type: gene perturbation
Association: gene-gene perturbation associations by differential expression of gene A following perturbation of gene B
Measurement: gene expression by RNA-seq

Increased expression (268):
PLEK2, GPR34, KLK14, HTRA3, SEMA4F, TMEM184A, NPIPA7, P2RY13, CD248, C8orf74, CFAP99, C1QTNF3, TRPM2, IL32, HPD, F10, KCNAB3, LTB4R2, UNC93A, FCRLB, NOTO, SLC46A1, IL18R1, TMIGD3, CDH17,
LHX1, CDK15, PSPN, ZEB2, SLA, TOMM20L, ADGRE3, RASSF10, SKOR2, HES3, TMEM176B, NCMAP, HEATR9, IGFL4, UGT1A8, FOXA2, IGFL3, SLC35G6, HES7, PNMA5, SULT1A3, PHYHIPL, MISP, GPR101, CRYGB,
CPLX3, PRR22, TMC3, OVCH1, C2orf78, MAP2K6, TNS4, TMEM217, LRG1, GPR21, RFPL2, SUSD2, NOTUM, CACNB2, KYNU, EIF4G2, WDR5B, LRRC10B, OIT3, LIPH, SCPPPQ1, CEACAM8, RSPH4A, ANO3, KLB,
ATP4B, GATA2, LEKR1, NDP, IL16, WNT9B, STMN4, GBP6, ELFN1, CSP2, CIMAP1D, GREP1, SMIM31, DEUP1, H2BC3, CFAP119, CCDC198, MISP3, SQOR, NPIPB8, MCMDC2, C1orf87, PCDHA2, ZNF98, SLC22A15,
MYT1L, STKLD1, CD5, CD96, SELPLG, CHADL, FCMR, THPO, PEX12, OR10AG1, PABPC1L2A, CELA2A, GLIPR1L2, EXOC3L1, C1QTNF9, TLR5, TLR6, NR1I3, FAM178B, WDR87, AMER3, ITGBL1, ATP6V0A4, TMEM132E, AKR1B10,
CH25H, RBMXL1, OPRK1, LCNL1, RSL1D1, LCT, ZNF541, NACA2, RPA4, POU3F2, TULP2, IL12A, KPNA7, CMTM2, KCNC2, PMP2, APOF, NPIPB15, GP1BA, PCDHGB1, RAD51AP2, GRK4, ASTL, FSHR, CALR3,
ANKRD53, CLEC9A, TMEM31, IDI2, TSPAN19, GPR150, SERPINB3, CNGB1, TTC16, CER1, ANKRD63, ADAM7, LAIR1, MRPS16, SNX31, RANBP3L, XK, SHISA8, AGXT2, RASGRP3, TEX19, HLA-DQB1, OR6B1, IFITM10, SLC10A4,
POU5F2, PPP1R3G, XPR1, FRMPD2, SNAI2, REEP1, MAFA, MNX1, WNK4, PTPN22, GHRH, AOC1, MYOZ3, EFEMP2, SOX30, NTNG2, ZNF804B, PRSS22, USP34, RERGL, CD8B, LVRN, CARNS1, SNTN, NMUR1,
FGF16, PALS2, DYRK3, DARS2, SEPTIN2, AOX1, C19orf81, PARP10, KIF21B, ZBTB17, TEX10, RSPH1, UCHL1, KLHL28, MOGAT1, BTN1A1, SMYD2, NAALADL1, CCDC22, LYSMD2, SNX4, PDIA6, PRKX, USP48, NAP1L3,
RNASEL, ADAM33, SLC24A5, TCEAL8, ATP5F1A, PGBD2, ARL10, DCTN1, ZNF217, IRF3, FIBCD1, NELFCD, NDUFS5, SPEG, SHISA9, TOMM34, DOK6, NUP93, ATP5PF, UPP1, ST7, NSF, ZWINT, LCMT1, CPNE2,
SLC25A40, EPC2, PTCHD1, CA14, SCARF1, KPNA6, CLIP3, FREM2, CD4, PHLDB2, ARG2, RAB2A, TSC22D1, ABHD5, COQ8B, POFUT4, SRGAP2, ANKRD13A

Decreased expression (121):
CPEB2, CALHM6, HS6ST2, PEX7, TNFRSF19, MMP3, TBC1D28, HCN2, TTBK1, PRR19, SCART1, HYDIN, SIRT5, GRHL2, GTF2H2C, LRRC66, CFAP53, RAMP1, TTLL7, ELL3, TJP2, NLRP3, GIN1, CLNK, ANGPTL4,
EFCAB5, PTMA, C7orf25, VSTM2A, ELF4, CNTD1, SLC5A8, SSC5D, CPXM1, ERN2, TEKT3, CAPN3, SLC35F4, MYZAP, MARCKSL1, F5, ASIC1, HPSE, RBM20, NRBP1, ZNF687, LRP5, FANCD2, POLR2C, UCK2,
HIF1A, ARPC3, BSDC1, MTBP, DGKE, IAH1, IL17RC, ZNF90, CSNK1G3, ZNF311, UBQLN2, VDR, JCAD, POLD4, PSMD6, MCTP2, PLCG1, OSCAR, ZFP42, ISCA2, FAM234A, CD99, TSPAN4, PRRC2C, ZNF780B,
TENT2, CHCHD3, CLPTM1, TTC39C, NDEL1, MTCL3, UEVLD, AP2A2, PRR3, RPS24, CCNB1, ACTR2, CCDC3, CNRIP1, ZKSCAN3, RAE1, NR1D2, MUC19, HERPUD1, LSMEM2, PTGR3, CYP11A1, SCFD1, POLD3, POLR2J,
INPP4A, TEX14, COMMD9, H2BC18, POPDC3, TGFB2, QARS1, PDE11A, MMP24OS, DCDC2, ZNF181, EBF1, SLC5A5, PEBP1, FHL1, SH3PXD2A, SNTA1, GADD45GIP1, UBE2W, LPL, CALM1

Gene set: ACTN3
actinin, alpha 3 (gene/pseudogene). This gene encodes a member of the alpha-actin binding protein gene family. The encoded protein is primarily expressed in skeletal muscle and functions as a structural component of sarcomeric Z line. This protein is involved in crosslinking actin containing thin filaments. An allelic polymorphism in this gene results in both coding and non-coding variants; the reference genome represents the coding allele. The non-functional allele of this gene is associated with elite athlete status. [provided by RefSeq, Feb 2014] (NCBI Entrez Gene Database, 89)
